Organism: Homo sapiens
Source: Enrichr library LINCS L1000 Chem Pert
Set type: genes differentially expressed after treatment with a drug or compound
Resource: https://clue.io/

Up-regulated or higher (54):
- DLEC1 (DLEC1 cilia and flagella associated protein)
- YRDC (yrdC N6-threonylcarbamoyltransferase domain containing)
- CD27 (CD27 molecule)
- CD7 (CD7 molecule)
- ABCE1 (ATP binding cassette subfamily E member 1)
- MCTP1 (multiple C2 and transmembrane domain containing 1)
- AGPAT5 (1-acylglycerol-3-phosphate O-acyltransferase 5)
- CLN5 (CLN5 lysosomal BMP synthase)
- AVP (arginine vasopressin)
- ADH5 (alcohol dehydrogenase 5 (class III), chi polypeptide)
- ITGB5 (integrin subunit beta 5)
- GCAT (glycine C-acetyltransferase)
- ATP2B1 (ATPase plasma membrane Ca2+ transporting 1)
- BBLN (bublin coiled coil protein)
- KIAA0509
- BRD3OS (BRD3 opposite strand)
- ITCH (itchy E3 ubiquitin protein ligase)
- IPO7 (importin 7)
- CROCCP3 (CROCC pseudogene 3)
- CYSLTR2 (cysteinyl leukotriene receptor 2)
- ACAA2 (acetyl-CoA acyltransferase 2)
- DCAF11 (DDB1 and CUL4 associated factor 11)
- NALF2 (NALCN channel auxiliary factor 2)
- ARHGAP33 (Rho GTPase activating protein 33)
- EPHX2 (epoxide hydrolase 2)
- ZNF768 (zinc finger protein 768)
- HBB (hemoglobin subunit beta)
- FAM53B (family with sequence similarity 53 member B)
- MTCL1 (microtubule crosslinking factor 1)
- ZFP36 (ZFP36 zinc finger CCCH-type)
- ARAP2 (ArfGAP with RhoGAP domain, ankyrin repeat and PH domain 2)
- CD40 (CD40 molecule)
- CRB1 (crumbs cell polarity complex component 1)
- LIMCH1 (LIM and calponin homology domains 1)
- KIF18B (kinesin family member 18B)
- CSF2RA (colony stimulating factor 2 receptor subunit alpha)
- TGM2 (transglutaminase 2)
- PRLH (prolactin releasing hormone)
- NPY4R (neuropeptide Y receptor Y4)
- HIC2 (HIC ZBTB transcriptional repressor 2)
- CCDC30 (coiled-coil domain containing 30)
- KCNA2 (potassium voltage-gated channel subfamily A member 2)
- KCNQ1DN (KCNQ1 downstream neighbor)
- KAZALD1 (Kazal type serine peptidase inhibitor domain 1)
- GNA15 (G protein subunit alpha 15)
- ADCY9 (adenylate cyclase 9)
- NRIP3 (nuclear receptor interacting protein 3)
- PUF60 (poly(U) binding splicing factor 60)
- KAT2B (lysine acetyltransferase 2B)
- FASTKD1 (FASTK mitochondrial RNA regulator 1)
- EIF2B3 (eukaryotic translation initiation factor 2B subunit gamma)
- TBC1D1 (TBC1 domain family member 1)
- C5 (complement C5)
- OXA1L (OXA1L mitochondrial inner membrane insertase)

Down-regulated or lower (24):
- AP1M2 (adaptor related protein complex 1 subunit mu 2)
- APOE (apolipoprotein E)
- ARID4B (AT-rich interaction domain 4B)
- ATP2A3 (ATPase sarcoplasmic/endoplasmic reticulum Ca2+ transporting 3)
- BMP15 (bone morphogenetic protein 15)
- C6orf62 (chromosome 6 open reading frame 62)
- CD47 (CD47 molecule)
- CEBPD (CCAAT enhancer binding protein delta)
- CENPC (centromere protein C)
- CRYGA (crystallin gamma A)
- DR1 (down-regulator of transcription 1)
- EML3 (EMAP like 3)
- FPGS (folylpolyglutamate synthase)
- GYPA (glycophorin A (MNS blood group))
- HCG4B (HLA complex group 4B)
- HFE (homeostatic iron regulator)
- ITGB3 (integrin subunit beta 3)
- ITGB3BP (integrin subunit beta 3 binding protein)
- KHSRP (KH-type splicing regulatory protein)
- LHX1 (LIM homeobox 1)
- OTUB1 (OTU deubiquitinase, ubiquitin aldehyde binding 1)
- RAB11FIP2 (RAB11 family interacting protein 2)
- REX1BD (required for excision 1-B domain containing)
- SMAD3 (SMAD family member 3)

Gene list: CPC019 HEPG2 6H-BRD-K68038686-10.0
